Organism: Homo sapiens
Source: Enrichr library RNAseq Automatic GEO Signatures Human
Set type: genes differentially expressed between conditions of a GEO RNA-seq study

Up-regulated or higher (250):
A2M, ABC7-42404400C24.1, ABCA1, ABCC3, ABTB1, AC007325.2, ACHE, ACP3, ADCYAP1, AFF2, AGR2, AHR, AKAP12, AKR1C1, AKR1C2, AL513122.2, ALS2CL, AMIGO2, AMOTL2, ANTXR2, ANXA2, ANXA3, APLP2, APP, AREG,
ARHGAP42, ARSJ, ATP1B1, ATP2B1, ATXN1, B4GALNT3, BACE2, BAMBI, BASP1, BMF, BMP2, BNIP3L, C1orf115, CACNA1D, CALCOCO1, CAPN2, CAV1, CCN1, CCN2, CCN3, CD55, CD59, CD99, CDH12, CDH2,
CDH6, CEMIP, CHPF2, CHRM3, CLDN1, CLSTN3, CLU, COL27A1, COL5A2, COL9A2, CP, CREB3L1, CREB5, CTIF, CTSV, CYP1A1, DDIT4L, DKK1, DKK2, DNAJC12, DPP4, DSC2, DTNA, DUSP4, DUSP5,
DUSP6, DYNLT3, EDN1, EFNB2, EGLN3, EGR1, EGR3, ENC1, ENPP5, ERBB2, ERRFI1, ESRRG, EVX1, FAM111A, FAM8A1, FBXO32, FHIP2A, FLRT3, FNDC3A, FNDC3B, FOLH1, FOLH1B, FURIN, FYCO1, GAB1,
GABARAPL1, GABRE, GALNT4, GFRA1, GLDN, GPR137B, GPRC5A, GRB10, GRIP1, GSN, GTF2IRD2, GTF2IRD2B, GUCY1A2, H2AC6, H2BC12, H3C10, H3C6, HDAC9, HLA-C, HLA-DQB1, HOXC12, HOXC13, HTR7, ID1, IDUA,
IGFBP3, INHBA, ITGA2, ITGA5, ITGB8, KIAA0513, KRT80, LAMB1, LAMB2, LAMC2, LANCL3, LATS2, LIPH, LRATD1, LRFN5, LRP1, LRRN1, LURAP1L, MALL, MAMLD1, MAN1A1, MAP7, MAPK4, MATN2, MDK,
MET, MIA3, MICAL1, MISP, MME, MRC2, MSRB3, MST1R, MXD4, MYL9, MYO15B, MYO1B, MYOF, NFKBIZ, NPNT, NPR1, NRP1, NTNG1, OBSL1, PABPC4L, PAM, PANX2, PAPSS2, PARP8, PBXIP1,
PCDH10, PCDH20, PCDHAC1, PCDHB11, PCDHB14, PHLDA1, PLK2, PLXDC2, PPIC, PPP2R2A, PRSS3, PSAP, PTPN21, PTPRK, PYGB, QPCT, QSOX1, RAB27B, RALYL, RAMP1, REG4, RFTN1, RIT1, ROBO2, S100A6,
SATB1, SATB2, SCUBE2, SEMA3C, SEMA3E, SEMA6A, SERPINB5, SHC2, SI, SIPA1L2, SLC12A2, SLC25A29, SLC4A4, SLC9D1, SLITRK6, SMPD1, SOD3, SPTSSB, ST3GAL1, ST7, STAT3, SYTL5, TCF7L2, TCP11L2, TFCP2L1,
TGFB1, THNSL2, TIMP1, TLE1, TMCO1, TMEM45B, TMSB4X, TNFRSF11B, TNFRSF12A, TNFRSF21, TNFSF15, TRPS1, TSPAN3, TTLL3, UGT2B15, UTRN, VCAN, WIF1, WNK4, WNT2, YPEL3, ZFP36L1, ZG16B, ZNF528, ZYX

Down-regulated or lower (250):
CERS6, TPX2, FOXM1, CLSPN, RRM2, PLK1, GINS3, TUBB, TACC3, CIP2A, KIF23, PHTF2, CENPF, TK1, MCM2, STEAP2, KIF15, PLD6, PTTG1, CCNA2, PKMYT1, SKA3, HBA1, CKB, CDCA5,
KLK3, PCLAF, UBE2T, CDCA8, DLGAP5, FOXD4, CIT, SREBF1, RFWD3, RPS12, KNTC1, CHAF1A, UCHL5, ATAD2, P4HB, UHRF1, TROAP, F3, RUMY2, MCM5, PCBD1, NEK2, CENPM, SGO1, PBK,
HASPIN, PLA2G3, BUB1, ZGRF1, G3BP1, NUSAP1, KLK2, TICRR, FKBP5, BRCA2, SACK1D, ASF1B, EXO1, RUMY1, SPC24, FANCI, ARHGAP11A, HELLS, STMN1, FANCA, FKBP1A, OAS3, CCNF, UBE2C, CHAF1B,
PSMC3IP, FIGNL1, ZBTB16, SMC1A, BRCA1, ZWILCH, POLQ, CDC6, MTARC1, DTL, NCAPH, CKAP2, GINS1, HOMER2, MMS22L, MAOA, MAD2L1, CKS2, AURKA, TMPO, HJURP, PRR15L, CENPU, DERL3, INSIG1,
TOP2A, GRIN3A, CDT1, IQGAP3, CENPH, GINS2, FADS2, RACGAP1, NKX3-1, FOXRED1, PSRC1, MYBL2, PCNA, CDKN1A, PMEPA1, NEURL1, LMNB1, KIFC1, SKP2, RRM1, KIF4A, C18orf54, FANCD2, CKAP2L, DHFR,
PRC1, KNL1, KIF11, ENOPH1, ESPL1, RNASEH2A, CDC45, BIRC5, MCM10, TUBA1B, MIS18A, UMAD1, ORC1, GINS4, SNRPB, RAD51, NCAPD3, CHRNA2, EIF4EBP2, LMNB2, SLC43A3, XRCC2, ANLN, KIF20A, CENPE,
BRIP1, SLC35B4, RUMY4, TTK, BRI3BP, GTSE1, RFC3, HBA2, MCM3, KIF18B, E2F1, PTMA, SH3BGRL, SLC45A3, TYMS, TDG, MCM7, CDCA7, CCNB2, CDCA2, CDC20, E2F8, ESCO2, TIMELESS, TMT1A,
UBE2S, STEAP1, FBL, DHRS2, INCENP, TMPRSS2, E2F2, FEN1, ASPM, KPNA2, TCOF1, MKI67, MCM6, NUDT1, TTF2, MCM8, NCAPG, NCAPG2, RUMY3, DIAPH3, DEPDC1, NASP, RAD51AP1, H2AX, ISOC2,
CDCA4, SPAG5, TEX15, PGK1, KLK4, UNG, C19orf48P, TCF19, BUB1B, DDX18, LRRC8A, UBE3C, LIG1, MDC1, SHMT1, AK4, HMMR, ORC6, CCNB1, SHCBP1, RTKN2, KIF14, KIF2C, SMC2, RAD54L,
POC1A, SKA1, NEMP1, ADRA2A, NUF2, PIMREG, ZWINT, TEDC2, WDHD1, WDR76, AR, NCAPD2, CDC25A, SCD, HSPB6, CDK1, TPM3, CKS1B, KLK1, TRIP13, RFC2, TOMM5, MCM4, DOCK8, AURKB

Set: Splice Variants Preferred Bindings GSE80741 1
Study: GSE80741
